Organism: Homo sapiens
Source: Harmonizome dataset LINCS L1000 CMAP CRISPR Knockout Consensus Signatures
Set type: gene perturbation
Association: gene-gene associations by differential expression of gene A following perturbation of gene B
Measurement: gene expression by L1000 assay

Increased expression (250):
GAPDH, KRT7, TM4SF1, TACSTD2, KRT19, GABRP, SCGB1A1, SFTPA2, SFTPB, ENTREP1, PERP, MAOA, PPL, AKR1C2, TIMP1, DKK1, EZR, MYBPC1, EFHD1, GNAS, SFTPC, PGC, SRSF1, YBX3, HOPX,
HACD3, RGCC, CYP4B1, SFTPD, MAP7, VAMP8, S100A10, TGM2, TSPO, AGR2, AKR1C3, MGP, S100A2, SMARCA1, GLUL, TRAM1, APLP2, CAV2, C4BPA, ASPH, MPZL2, GSTA1, MYO1B, KRT18, ANXA3,
MARCO, KRT17, CST6, NKX2-1, CAV1, HPGD, PRDX1, ALDH3A2, TTN, APOD, POSTN, NBPF10, EIF4G1, IFT57, CTSE, CES1, AKR1C1, TNNC1, EMP1, SLC6A14, POLG2, MAOB, DLG1, ANXA10, CD59,
TENT5A, LGALS13, SERPINA3, CPD, FGG, MTUS1, NEAT1, MLLT10, USP34, CRK, HSD17B6, HEBP2, PAPSS1, TIMM22, CD55, GPR87, EPAS1, ARHGAP29, ADAM10, SPRR3, KRT5, SYT17, PPP4R3A, NPR3, HHEX,
TMOD3, SOX4, TMEM43, MALL, ALB, ACTA1, TRIM22, CITED2, PHACTR2, GLUD2, SIRT3, UPK1B, CCNG2, DIO2, REV3L, FABP4, UBR5, XIC, DNMT3A, RGS13, ZDHHC6, NFIB, PSCA, SPTBN1, CXADR,
FCN3, NAV2, TFPI, PEG10, ANXA2P2, CCL14, NNT, BAD, MYL2, FGA, DAPK1, EFNA1, CREBZF, TGFBR2, ERMP1, IGSF3, MYO5C, LMO3, MSMB, NCK1, TAGLN2, PNN, SHROOM2, RIDA, DCLK1,
FUCA1, OSMR, CTSH, HMBOX1, RBMS1, MAN2A1, CHKA, GOLGA8A, TMEM135, MET, FMO2, VTCN1, FN1, CRIP1, AHNAK, NOTCH2NLA, KRT8, ATP6V1C1, RPS26, BTG2, ZNF281, ID1, SERPINB5, ANXA1, SERPIND1,
RAB1A, CAPRIN1, FADS3, MIR22HG, GTF2I, SLC25A5, DSP, ZBTB35, PIAS1, DRAM1, RBM47, GDE1, RAD23B, ANOS1, RSRP1, PTPRM, LAMB3, EFEMP1, LTBP2, PPP4R1, ECHDC1, SPTSSA, MARCHF7, LAMP3, CSRP3,
RPL13, CPM, HEATR1, CCL18, GPRC5A, PON3, ABLIM3, FZD6, CEACAM6, MLPH, RPL29, MYL6, TAF1D, MRPL18, CREB3L2, PRNP, PMP22, EPB41L4B, ATP5MG, HS3ST1, WASL, SWAP70, OSR2, CALCRL, FHL1,
ROPN1B, COL4A5, SETD5, DYNLT1, PLS1, FGD6, ADIPOR2, COPA, CASK, IFNGR1, RNFT1, ABCA1, RPL8, RHOA, CLDN18, INSR, CERS2, RPL35, DNAJA1, SLC35G2, SF3B1, KTN1, APOA2, CYP2B6, NMD3

Decreased expression (250):
JMJD6, LCN2, CXCL12, EPHB2, OLFM4, PDZK1IP1, MDK, IL7R, PRUNE2, GREM1, LYPD1, CASP10, CXCL14, AOC1, MMP9, DPEP1, HSPA2, CYBB, DEGS1, ADD3, TRIB2, JCHAIN, PI3, IL2RG, PHLDA1,
LEF1, IFI6, CDH17, CLC, PITX3, C1R, FGL2, MGAM, RGS1, PLAT, SAMSN1, COL6A2, VCAM1, CFB, EVI2A, RNF144A, TM9SF3, FRZB, EPYC, ITM2C, TNIP1, GMPR, HEPH, HSD11B2, LST1,
S100A9, WT1, KLK6, PCK1, USP7, CST7, ENO2, THBS1, RCAN1, FCN1, PFKL, RNF167, RGS4, S100A12, TIMM9, PFKFB3, GARS1, SCG5, SLC25A11, ARG1, QPRT, TRAF5, STAB1, PDGFRA, CTSK,
REG3A, PRKCA, VEGFA, PHGDH, FABP1, TSNAX, THY1, TENT5C, SLAMF7, HTRA1, RNASE6, SLC3A1, PRKACB, LGR5, FKBP9, DNASE1L3, TECR, FYB1, DEFA6, SMTN, REG1A, ARHGAP15, PPDPF, EMILIN1, CHEK2,
MAP2K5, HERC5, CRISPLD2, LRRC15, SERPINA1, CDK18, GPR65, FXYD2, RCAN2, BIRC3, PRKCQ, SNCA, HLA-DQA1, HBD, CTSD, EIF5A, MNDA, CASP1, DACH1, BAMBI, CLGN, PLN, PBLD, TCN1, CSRP2,
TWIST1, AKR7A2, HNRNPL, PDZD8, CEMIP, CLIC5, KLK8, COXFA4L2, ITGAM, REG1B, ISYNA1, SUCO, SEMA4D, ATP10B, FBLN5, PCSK1N, STUB1, DDX11, DACT1, ANK2, GBP1, TMEM176A, CXCL3, BBLN, ITGA4,
PTK2, SPCS3, NELL2, PTGER2, IFRD1, IFI35, EFNB2, DEFA5, CDH6, PKM, JAM3, ABCC4, TMEM176B, SRGN, TFPT, C1orf54, LAGE3, C5AR1, NID2, BPI, RNF187, CLCA1, FAM171A1, ADAT1, NCF4,
ZNF586, MAL, GAS6, RPS4Y1, PPBP, CXCL8, C1QTNF3, NDRG1, TMOD1, BTN3A3, EIF4EBP1, KLRB1, TNFRSF1B, COL14A1, SV2C, ERAP2, FECH, FCGR3B, IFRD2, FCGBP, GUCY1A1, SELPLG, TNFRSF25, TYROBP, OPTN,
PLBD1, CNP, GCA, MMP3, H1-10, ROBO1, CCL20, ITK, SPON1, NVL, CYTIP, ICAM2, DOCK10, ESR1, VAV3, CHAC1, BCL2A1, BGN, IL18RAP, OGDHL, KRT20, AEBP1, LPAR1, LGALS3BP, DCXR,
PCOLCE, NME4, MAZ, UROD, LSP1, TNFSF13B, PRR5, EGR3, GPR171, DYNLRB1, BIRC5, CD96, PGGHG, STK10, PRKAR2B, TARP, ASNS, TAC1, NSG1, WIPF1, PLAUR, IFNAR2, ECI2, LGALS2, INHBA

Gene set: SIGLEC9
Link: https://ncbi.nlm.nih.gov/gene/27180
